Set: BF-44-RX10_1uM
Species: Homo sapiens
Database: Harmonizome dataset NIBR DRUG-seq U2OS MoA Box Gene Expression Profiles
Description: Dose=1uM, N-[1-(2-fluorophenyl)-2,3-dimethyl-5-oxopyrazol-4-yl]-12-(trifluoromethoxy)-3-oxa-4-azatricyclo[8.4.0.02,6]tetradeca-1(10),2(6),4,11,13-pentaene-5-carboxamide, SMAD-1 inhibitor;SMURF1 inhibitor targeting SMURF1 (Novartis, 118514606)
Link: https://pubchem.ncbi.nlm.nih.gov/compound/118514606
Set type: drug perturbation
Association: gene-drug perturbation associations by differential expression of gene following drug perturbation
Measurement: gene expression by RNA-seq

Decreased expression (1):
- MED21 (mediator complex subunit 21)
